# Lidocaine (hydrochloride)_NCI-H23

Organism: Homo sapiens
Source: Harmonizome dataset Tahoe Therapeutics Tahoe 100M Perturbation Atlas
Set type: drug perturbation
Association: gene-drug perturbation associations by differential expression of gene following drug perturbation
Measurement: gene expression by RNA-seq

Lidocaine (hydrochloride) perturbation in NCI-H23 cell line (Tahoe Therapeutics)

Increased expression (100):
HSP90AB1, MCL1, KPNA4, GRAMD1B, YBX3, TFPI2, HERC4, KTN1, DOCK5, ERRFI1, ATP1B3, ATP11A, HNRNPA2B1, HIVEP2, BRD2, RRM2, NIPBL, ELL2, MYH9, EIF4G3, HSPA8, ZSWIM6, MDGA2, HNRNPA1, PCBP2,
SEMA3C, WNK1, SLC2A3, SYNE2, TPM3, PRELID2, HSP90AA1, EEF2, CSNK1A1, SFPQ, IPO7, WWOX, RPL3, AGAP1, EIF4A1, DNAJC5, POLR2A, INTS6, DNAJA1, EXT1, PPP6R3, SLC38A2, UBR4, SMURF2, GBE1,
HOMER1, PDE10A, DCAF8, FLNA, EIF4G2, VCP, NFAT5, RAB7A, PRKDC, GPHN, TRA2A, SET, DDAH1, SPAG9, POTEF, SVIL, HNRNPA3, TPI1, LOC112694756, RCOR1, MARCHF4, AEBP2, PDLIM5, TEAD1, ITGB1,
CALD1, CLTC, RTN4, SNRNP200, DDX5, LUC7L3, FUS, WNT2B, SLC4A7, HSPD1, WAC, UBC, NEK10, GSK3B, MYPN, YAP1, HSPA9, SNAP25, USP34, LRPPRC, TIPARP, AKAP12, CCT7, CSGALNACT1, CTNNA1

Decreased expression (100):
- HSPA5 (heat shock protein family A (Hsp70) member 5)
- GAPDH (glyceraldehyde-3-phosphate dehydrogenase)
- TMSB10 (thymosin beta 10)
- PTMA (prothymosin alpha)
- HSP90B1 (heat shock protein 90 beta family member 1)
- CANX (calnexin)
- VIM (vimentin)
- AHNAK (AHNAK nucleoprotein)
- NCOA7 (nuclear receptor coactivator 7)
- RPL35A (ribosomal protein L35a)
- TANC2 (tetratricopeptide repeat, ankyrin repeat and coiled-coil containing 2)
- ZBTB20 (zinc finger and BTB domain containing 20)
- RAD51B (RAD51 paralog B)
- MYL12A (myosin light chain 12A)
- MT2A (metallothionein 2A)
- SENP6 (SUMO specific peptidase 6)
- BASP1 (brain abundant membrane attached signal protein 1)
- RPS21 (ribosomal protein S21)
- PHF21A (PHD finger protein 21A)
- WASF2 (WASP family member 2)
- KCNMA1 (potassium calcium-activated channel subfamily M alpha 1)
- SCD (stearoyl-CoA desaturase)
- SLC25A36 (solute carrier family 25 member 36)
- ZNF292 (zinc finger protein 292)
- EGFR (epidermal growth factor receptor)
- RSF1 (remodeling and spacing factor 1)
- ETV6 (ETS variant transcription factor 6)
- BBX (BBX high mobility group box domain containing)
- KMT2A (lysine methyltransferase 2A)
- EGR1 (early growth response 1)
- MAP4 (microtubule associated protein 4)
- PDIA4 (protein disulfide isomerase family A member 4)
- ZMYND8 (zinc finger MYND-type containing 8)
- RPL36A (ribosomal protein L36a)
- GFPT1 (glutamine--fructose-6-phosphate transaminase 1)
- TAS2R14 (taste 2 receptor member 14)
- RPL34 (ribosomal protein L34)
- RPS27 (ribosomal protein S27)
- TBC1D5 (TBC1 domain family member 5)
- ANKRD28 (ankyrin repeat domain 28)
- KIRREL1 (kirre like nephrin family adhesion molecule 1)
- RSL1D1 (ribosomal L1 domain containing 1)
- DENND5B (DENN domain containing 5B)
- EML4 (EMAP like 4)
- RPL23 (ribosomal protein L23)
- UBE2E2 (ubiquitin conjugating enzyme E2 E2)
- RGS17 (regulator of G protein signaling 17)
- IGF2 (insulin like growth factor 2)
- FNDC3B (fibronectin type III domain containing 3B)
- HMGA2 (high mobility group AT-hook 2)
- TPM4 (tropomyosin 4)
- TNRC6B (trinucleotide repeat containing adaptor 6B)
- NSRP1 (nuclear speckle splicing regulatory protein 1)
- FTL (ferritin light chain)
- PARP14 (poly(ADP-ribose) polymerase family member 14)
- FCHSD2 (FCH and double SH3 domains 2)
- RPS29 (ribosomal protein S29)
- EHBP1 (EH domain binding protein 1)
- ARHGAP5 (Rho GTPase activating protein 5)
- SRGAP1 (SLIT-ROBO Rho GTPase activating protein 1)
- RNF169 (ring finger protein 169)
- TLK1 (tousled like kinase 1)
- PNPT1 (polyribonucleotide nucleotidyltransferase 1)
- SINHCAF (SIN3-HDAC complex associated factor)
- PATJ (PATJ crumbs cell polarity complex component)
- SUPT3H (SPT3 homolog, SAGA and STAGA complex component)
- DCUN1D4 (defective in cullin neddylation 1 domain containing 4)
- RPL32 (ribosomal protein L32)
- RPLP2 (ribosomal protein lateral stalk subunit P2)
- LMAN1 (lectin, mannose binding 1)
- ARB2A (ARB2 cotranscriptional regulator A)
- NSD1 (nuclear receptor binding SET domain protein 1)
- SMURF1 (SMAD specific E3 ubiquitin protein ligase 1)
- ARPC2 (actin related protein 2/3 complex subunit 2)
- EPRS1 (glutamyl-prolyl-tRNA synthetase 1)
- S100A10 (S100 calcium binding protein A10)
- ZFR (zinc finger RNA binding protein)
- FMN1 (formin 1)
- IQGAP1 (IQ motif containing GTPase activating protein 1)
- NSUN6 (NOP2/Sun RNA methyltransferase 6)
- FAM13A (family with sequence similarity 13 member A)
- SHANK2 (SH3 and multiple ankyrin repeat domains 2)
- TULP3 (TUB like protein 3)
- ASH1L (ASH1 like histone lysine methyltransferase)
- RAD21 (RAD21 cohesin complex component)
- ODF2L (outer dense fiber of sperm tails 2 like)
- HMGA1 (high mobility group AT-hook 1)
- ACBD6 (acyl-CoA binding domain containing 6)
- ZMYM2 (zinc finger MYM-type containing 2)
- S100A6 (S100 calcium binding protein A6)
- SRPK2 (SRSF protein kinase 2)
- RPS6 (ribosomal protein S6)
- TRIM56 (tripartite motif containing 56)
- NFIA (nuclear factor I A)
- UBE2V1 (ubiquitin conjugating enzyme E2 V1)
- TRERF1 (transcriptional regulating factor 1)
- STAT1 (signal transducer and activator of transcription 1)
- GATAD2B (GATA zinc finger domain containing 2B)
- GLG1 (golgi glycoprotein 1)
- RPL31 (ribosomal protein L31)
